Organism: Homo sapiens
Source: Enrichr library Sciplex Drug Perturbation Signatures 2025
Set type: genes differentially expressed after treatment with a drug or compound
Resource: https://jaspar.elixir.no/

Up-regulated or higher (500):
EIF3B, PPP2R5E, MELK, RSRC1, SHTN1, SNX29, RSL24D1, ATIC, MCM4, HBG1, ENPP3, DCAF10, NCAM2, NT5DC2, NFIA, IQSEC2, UBE2M, CSPP1, MSI2, GALK2, ADAMTS6, ACTG1, GLB1, ELF2, ATAD5,
MOV10, RBM15, PPP3CA, CSDE1, ANKS6, ZNF562, LRP8, STYXL1, ASH1L, STAT5B, RPS12, SFMBT2, CCDC93, FANCA, TBCE, CLOCK, VPS72, LMNB1, LOC112694756, SETD2, MRPL52, ATXN7, SKA2, LONP2, KRCC1,
MBNL1, MAML2, DNAJC6, DNAJB14, UBR3, BRIP1, OLA1, THEM4, STXBP4, SRP72, LRP12, LNPEP, PRMT7, CBFB, TMEM87A, RNF213, RAD23B, SLC11A2, STIP1, GIGYF2, PACS1, MRPS34, BCAS3, MICAL3, ERBIN,
VPS41, SMG7, POTEF, RHEB, PLD3, ARB2A, TMEM131L, PPM1F, VASP, ABCC1, UBN2, ATP2B4, ZNF106, KRIT1, TWSG1, NDUFC1, NETO2, XPR1, MAPK9, HECTD4, ECE1, YWHAG, SOX6, MED23, CHFR,
TOR3A, SSH2, PKP4, EDEM3, NCALD, SLC35F5, PPM1D, FOXK2, TCF12, EIF2B3, ANXA4, ATE1, DNAJC5, UBA6, GTPBP4, MYADM, ATAD3B, PTPRA, PRKCA, EMC3, BTRC, PDLIM5, TUBB, ZDHHC14, GTF2I,
PUM2, PUM1, HIRA, SLC39A10, AVL9, IPO11, JADE1, TOP2B, AKAP9, RAB23, ATP1B3, DAND5, CDC42SE2, TBC1D32, STXBP5, TMEM59, SF3B1, FRMD8, SOS2, NFYC, NUP35, SMAD2, ARHGEF12, TEAD1, IQCK,
PLP2, GNAS, AKIRIN1, THADA, ZNF638, FANCL, RPS16, EML4, RAD51B, RFC3, MKI67, TUT4, KPNB1, UTRN, USP12, CBR4, FER, TLE5, TMEM161A, ARCN1, CAB39, OGDH, NMU, HNRNPK, ATL3,
ADAMTS14, HELB, MTHFD1L, SCYL2, EZH2, SELENOI, GPC5, BAZ2A, TM9SF3, AP1S2, GPBP1L1, TUBA1B, AFG2A, ZFAND6, PHRF1, COLGALT2, LMNA, CDC27, ARHGAP6, AHCYL1, HDLBP, TBC1D20, POLR2A, APPBP2, TMEM135,
CLTC, PIGL, TMCC1, CLIC1, GEMIN5, MYB, SLBP, SNX1, AKR7A2, RABEPK, MACO1, RIPOR3, GAPDH, HMGA1, TMEM248, MAP4K3, DHCR24, ATP13A3, ATAD2, PTPRJ, ADGRB3, FXYD5, TMBIM1, N4BP2, PRKAR2B,
MTDH, ARMC8, PTPN7, ATP13A2, RINT1, DIAPH3, ABCC4, HEPH, ACVR2B, MCM3AP, CALR, BUD23, EXOC4, SCAP, UBL4A, INTS7, ADD3, STK40, WDR59, HDAC8, LRP5, PRRC2C, NF1, NARS1, ZC3H18,
CLASP2, FKTN, GOLIM4, HM13, CD46, LIMS1, PPM1H, AFF1, RPLP2, RACK1, DOCK2, SLMAP, DROSHA, ANKFY1, CDK5RAP2, FASN, UBA52, WDR70, SPNS1, TOMM7, TXNDC11, GSDMB, MBD5, ANK3, RPLP1,
GON4L, EIF2AK4, ASCC1, MPHOSPH10, MEIOB, DNM2, AK1, ITSN1, WDR45, FAM13A, PLEKHA5, HNRNPUL1, RPS14, P4HB, MARK2, HDAC3, ATP11C, PIK3CA, PRKRIP1, PCED1B, MCF2L2, ADNP, NRXN3, ZCCHC8, COMT,
SF3A3, FNBP1, NLK, SLC31A1, ZFC3H1, MCAM, RPS6, UBE2R2, AP2S1, EIF3A, PPP2R1B, DGCR2, KLHDC10, NEMF, SH3GL1, LEF1, SLC38A2, KIF13A, RORA, ATP11B, ASXL2, RPAP3, ATF6, HAUS2, RHOG,
HIBADH, RBL2, GDNF, STX2, PABPC1, P4HA1, ITGA5, PCBD2, KIF15, ANAPC5, MED13L, RRM1, TMEM50B, NPLOC4, SMG6, UVRAG, SLC30A6, ANKRD17, PRDX1, SNRPB, PDS5B, KAT2B, LPCAT3, TRIM44, CACUL1,
CHEK1, SSBP3, BRIX1, RPS18, DFFA, PTTG1IP, NUP210, PANK2, MAP3K2, ENOSF1, PRDX5, TAF3, ERC1, ARTN, MDH2, MSN, ERP44, PEAK1, UBE2L3, DHX57, RPL37, IGF2R, SPIDR, PIK3CB, FLNB,
SORT1, SEC63, WDR4, RPL5, CHCHD3, FKBP5, SNX27, ZNF33A, RUVBL1, GOPC, ZBTB40, ZNF407, SBF2, CPPED1, RBFOX2, BTN3A3, ATL2, MARK4, HERC2, PRKDC, NUP62, EIF3F, THRAP3, TMEM184C, GRB2,
QTMAN, MFGE8, COX6A1, LRRFIP2, PTGES3, ZNF124, PTBP1, CCAR1, PHACTR2, POLG2, LARS1, NCOA3, ARHGAP12, ZRANB2, ACTN4, SELENON, VCP, NUDC, ENO1, SEPTIN11, ATP6V1A, DNAJC11, TFDP2, NAP1L1, PRKCE,
KCNQ5, ZDHHC3, MYH10, CDC14A, PSMB7, HELZ, ZNF821, CAMSAP1, TNPO3, WAC, TMEM108, VTI1A, H3-3B, MIGA2, RBM20, GOLGA3, CCDC6, TOMM6, PHKA1, NPM1, SEPTIN9, TBC1D5, NPEPPS, CBFA2T2, PIKFYVE,
UBB, TANK, PPIL4, CMC2, MAN2A1, ATF7IP2, LGR4, PDSS1, PTPN4, PITRM1, CMBL, ACSM3, GABPB2, TNRC18, BCOR, MEF2C, MSANTD2, CNOT6, IQGAP1, BCL2L13, LSM14A, MCM8, TMOD3, MEMO1, CAMKMT,
TOR1AIP1, DECR1, VAPA, GALNT15, USP3, PLOD1, IARS2, SLC25A37, ZYG11A, RPS29, ACTR3B, LMAN2, TPX2, TMED5, GNB1, TRAPPC10, DOCK9, UBE2K, HIVEP1, PHB2, CAPN1, SYCP2L, URB1, RPL37A, CDC45

Down-regulated or lower (497):
RPL27A TRIM24 RPN1 GFOD1 TET3 SNRNP200 SETD3 PRKCI ZNF429 SMYD3 RTN3 ZBTB35 NCOR2 CRPPA STT3A CFAP161 ZKSCAN5 CAVIN1 RNF145 NOL10 ASL GABRE KPNA1 CCT2 TMPO
PSMD5 CDC123 AKAP8 SRSF4 ZC3HC1 RAPGEF1 RAB7A ZNF609 TRAPPC12 TMEM165 USP25 MMS22L KMT2A NBEAL1 SRSF11 TUSC3 RAB40C TGOLN2 SORBS1 SUCLG2 NUDCD3 CNST GOLGA2 ACTR3 HSP90AA1
RALY CERS6 ANO6 PPP1R12A GAB2 DICER1 ASAP1 VPS45 CHST11 ATG7 NDC1 PSMD12 RPS9 PRPF38B PHIP TRAM2 PTPRC RNASE3 SLTM BMP2K NSD3 PTP4A2 MSH3 PICALM SAMD4A
TMEM161B CARD11 RAB11FIP1 SMC3 LDLR METTL8 ATP6V0A2 SUPT3H HLCS DIP2A DAPK1 CCNY CNTNAP2 TASP1 GLYAT ARL13B SFI1 STON2 LRRFIP1 ATP6V1E1 FARSA FTL IKBIP YES1 ARL15
SLC6A6 LDAH TOPBP1 NAP1L4 TMEM63A IGBP1 TOP3A LMBRD2 HBG2 DSTYK LBR CRK FDFT1 YWHAQ CRKL MED27 CNOT10 SNRNP40 H2AC6 RANBP10 NOL7 DSG2 MTERF1 ALKBH5 TAF4B
BPTF MDM4 CAPRIN1 RNF10 TAOK1 LTBP1 ADAM17 IARS1 TAPBP DCP2 FAM13B MINDY2 AOPEP STRN3 PACSIN2 GABRG3 SLF2 ARHGAP21 MAPK8IP3 MGA TFAM SSBP2 IMMP1L NFAT5 SLC7A6
UBN1 TNRC6B PFKFB3 SLC2A3 FGF13 FTH1 UBR4 LDHD ASPH ABL1 ITFG1 ZNF175 RSRP1 CDCP1 GPSM2 SACK1A FARSB MBOAT2 KDM5B PRAME SEC14L1 SSX2IP RSF1 SMCHD1 CLEC16A
HPCAL1 AIMP1 STARD7 H4C8 TCP1 TPR MAST2 BSG UBXN7 MTREX TRAPPC9 AARS1 NUMB CREBBP ADAMTS3 MARCHF3 COX19 MARCHF7 NDUFA10 VEZT CTSL PPARD NSD1 CDC42BPA B2M
SELENOF MYO18B ELOF1 CHD1L DIAPH1 DCAF6 LMAN2L MGAT5 SUSD6 RAP1GDS1 PRKAR1B QRICH1 SLC30A7 CDK19 KANSL1 TMEM87B SCFD2 CFLAR SPPL2A RB1CC1 FASTKD1 ADAR MBD4 DDX42 RHOH
ARRB1 BRAF UBE2V2 IREB2 HNRNPF POLR3A STIL PTK2B MKLN1 LUZP1 LRRC8B ADGRE5 DIP2B FOXO3 GYS1 ACSL3 ZFYVE28 MAPK1 SLC4A2 MTIF2 ERI3 VPS13C BCAT1 RHOA RARS2
GRAMD4 CPED1 BZW2 UBAP2 MDM2 PDS5A RNF19A RELN CRADD ECSIT AFDN BICRAL FBXW11 CEP85L TCF3 BTBD1 SND1 HERC4 NOP56 FBXL2 BACH2 TCAIM N4BP1 VGLL4 PRPF3
DCBLD2 ANKRD11 KHDRBS1 RHOBTB3 PGPEP1 RNPS1 RTN4 ATP6V0A1 NIBAN1 UBE2H UQCC1 RRP15 TNIK HUWE1 CDCA2 RESF1 RAD21 ARID2 RBMX PHYKPL NEBL ANK1 MTG2 H2AZ2 MAP1B
AGPS FARP2 FNDC3A XRCC4 ZRANB3 RNF24 DNASE1 PPP2R5C NDUFS1 GATAD2B TET1 SEPHS2 VPS13D PSME4 MCPH1 EHD4 MYO9B FBXO42 SETDB1 LMAN1 CAMTA1 SLC9D1 CCNH ADARB1 MAN1A1
MFSD12 ACAP2 CLIP2 SLC38A1 WDTC1 JMJD1C ECPAS CERT1 OGT PDXDC1 KDM4B ZNF721 CDK13 GGNBP2 KDM2A UBE2Z PRPF4 KYAT3 TAGLN2 FBXO11 REPS1 ICA1 FAM168A ASPM TAF1D
ARID4B SPTLC2 KIF2C NSD2 SUMO2 OSBPL3 NUP214 SLC39A11 SEC61A1 RIOK3 USP34 GPHRA MYO1E FDPS SLC2A1 DEAF1 RAP1B NR3C1 GPCPD1 WRN TOMM70 CEP152 USP20 QSER1 ALPK1
EPS15 SLC19A1 ATAD2B PSMC2 CPEB4 TCERG1 ITGB1 SON INPP5B USP15 NCR3LG1 JARID2 RAB14 KIF24 GIPR KIAA0319L TP53BP1 NRDC COXFA4 RAPGEF2 XPO1 PTPN12 WDFY2 BAZ1B PHF20
KIF2A TM2D1 POM121C RERE MYO1D CRLF3 SRRM2 DNAJB6 CNKSR3 TIMP1 IL16 RPS8 KATNIP SLC7A11 TENT2 PDIA3 SFXN5 POM121 COPS2 KPNA4 SFXN1 LARP4B TRAM1 ZBTB46 SETX
TULP4 HSPA5 NCOR1 GALNT5 ANKRD10 TMEM181 STAT3 SNX8 FAM216A ACLY TANGO6 SAMD8 RPL6 RPS6KC1 SMAD3 ETFA HSP90AB1 R3HCC1L WDPCP STAU1 GNPDA1 MAP2K1 CEP350 KIF14 PRKCB
ATP11A FRRS1 SINHCAF DNAJC8 RPL22 KIF4A PCSK7 ZNF782 IPO7 EIF4G3 CANX TOMM20 ACBD3 FBXL13 NDUFAF6 NIPA1 DNMT3B B4GALT1 CENPP USP14 COG4 NEK1 TMC6 RPL19 SENP5
IGF2BP2 CCDC57 CD44 CNOT1 BLTP3B SYAP1 ZFPM2 PPM1G N4BP2L2 EIF2A SPTBN1 TGFB1 GBE1 ARL5A DPY19L4 SEC24D ATOSA IMMP2L FANCI TAC4 USP32 KAT6A

Gene set: K562 BMS-911543 1ΜM 24H
